CRCGN017_MCF10A.WT.HP_24H:C15
Homo sapiens, Harmonizome dataset Carcinogenome Chemical Perturbation Carcinogenicity Signatures

bexarotene 0.11 um perturbation at 24 h in MCF10A.WT.HP (Carcinogenome)

Set type: small molecule perturbation
Association: gene-small molecule perturbation associations by differential expression of gene following small molecule perturbation
Measurement: gene expression by L1000 assay

Increased expression (13):
ST3GAL5, ABHD6, WASF3, TCEA2, HERC6, ACAA1, IGHMBP2, TATDN2, TBPL1, IFI44L, TPD52L2, DDX60, PACSIN3

Decreased expression (10):
- CHMP4B (charged multivesicular body protein 4B)
- FABP5 (fatty acid binding protein 5)
- ANXA2 (annexin A2)
- PPP2R5E (protein phosphatase 2 regulatory subunit B'epsilon)
- LYPLA1 (lysophospholipase 1)
- TIPARP (TCDD inducible poly(ADP-ribose) polymerase)
- SORBS3 (sorbin and SH3 domain containing 3)
- TLCD3A (TLC domain containing 3A)
- ERBB2 (erb-b2 receptor tyrosine kinase 2)
- XK (X-linked Kx blood group antigen, Kell and VPS13A binding protein)
